Organism: Homo sapiens
Source: Enrichr library LINCS L1000 Chem Pert
Set type: genes differentially expressed after treatment with a drug or compound
Resource: https://clue.io/

Up-regulated or higher (50):
- LSS (lanosterol synthase)
- EFNB2 (ephrin B2)
- WWTR1 (WW domain containing transcription regulator 1)
- HMGCS1 (3-hydroxy-3-methylglutaryl-CoA synthase 1)
- KCTD12 (potassium channel tetramerization domain containing 12)
- NPTX2 (neuronal pentraxin 2)
- SRPX (sushi repeat containing protein X-linked)
- PHLDA1 (pleckstrin homology like domain family A member 1)
- HLA-DPA1 (major histocompatibility complex, class II, DP alpha 1)
- SVIL (supervillin)
- STK10 (serine/threonine kinase 10)
- STX1A (syntaxin 1A)
- SFRP1 (secreted frizzled related protein 1)
- FEZ1 (fasciculation and elongation protein zeta 1)
- MAMLD1 (mastermind like domain containing 1)
- IFI16 (interferon gamma inducible protein 16)
- AKT3 (AKT serine/threonine kinase 3)
- ARHGAP29 (Rho GTPase activating protein 29)
- AMD1 (adenosylmethionine decarboxylase 1)
- LPXN (leupaxin)
- PRNP (prion protein (Kanno blood group))
- MSMO1 (methylsterol monooxygenase 1)
- PFKL (phosphofructokinase, liver type)
- DUSP10 (dual specificity phosphatase 10)
- NRN1 (neuritin 1)
- RRAS2 (RAS related 2)
- CYP51A1 (cytochrome P450 family 51 subfamily A member 1)
- GREM1 (gremlin 1, DAN family BMP antagonist)
- BTG3 (BTG anti-proliferation factor 3)
- AKAP12 (A-kinase anchoring protein 12)
- ADD3 (adducin 3)
- SOX9 (SRY-box transcription factor 9)
- STEAP1 (STEAP family member 1)
- DCN (decorin)
- NR3C1 (nuclear receptor subfamily 3 group C member 1)
- MXRA7 (matrix remodeling associated 7)
- COL15A1 (collagen type XV alpha 1 chain)
- GPRC5B (G protein-coupled receptor class C group 5 member B)
- SPATS2L (spermatogenesis associated serine rich 2 like)
- EGR1 (early growth response 1)
- MARCKS (myristoylated alanine rich protein kinase C substrate)
- CPE (carboxypeptidase E)
- SGK1 (serum/glucocorticoid regulated kinase 1)
- SNAI2 (snail family transcriptional repressor 2)
- RRAGD (Ras related GTP binding D)
- TFF1 (trefoil factor 1)
- BCHE (butyrylcholinesterase)
- FOSL1 (FOS like 1, AP-1 transcription factor subunit)
- RGS2 (regulator of G protein signaling 2)
- NUAK1 (NUAK family kinase 1)

Down-regulated or lower (50):
TMEM45A, CYP4B1, IGFBP6, ID1, PXDN, CD9, USP6NL, AKR1C2, S100A8, COL3A1, ADM, PENK, TNC, MAOA, EFEMP1, SERPINA1, CTSH, GJA1, AKR1C1, CD1C, NDN, KRT23, SCNN1A, BST2, SLC47A1,
SELENOP, FBLN1, STC2, KCNE4, NPY1R, BNIP3, VAV3, C4BPA, CTSZ, MEGF9, CPA3, ABCC5, CLU, IMPA2, CD24, NAT1, CCNB2, ID3, FZD2, HMGB3, TACSTD2, SLPI, GATA2, MSRB1, CXCR4

Gene list: LJP006 HCC515 24H-imatinib-10
